# AA-24-EN31_10uM

Organism: Homo sapiens
Source: Harmonizome dataset NIBR DRUG-seq U2OS MoA Box Gene Expression Profiles
Set type: drug perturbation
Association: gene-drug perturbation associations by differential expression of gene following drug perturbation
Measurement: gene expression by RNA-seq

Dose=10uM, (5R,8S)-N-[(3S)-1-(cyclopropylamino)-1,2-dioxohexan-3-yl]-7-[(2S)-2-[[(2S)-3,3-dimethyl-2-[[(2S)-1-propan-2-ylpiperidine-2-carbonyl]amino]butanoyl]amino]-3,3-dimethylbutanoyl]-10,10-dimethyl-7-azadispiro[3.0.45.14]decane-8-carboxamide (Novartis, 25258268)

Increased expression (17):
- EIF4EBP1 (eukaryotic translation initiation factor 4E binding protein 1)
- UPP1 (uridine phosphorylase 1)
- TRIB3 (tribbles pseudokinase 3)
- MT2A (metallothionein 2A)
- DDIT4 (DNA damage inducible transcript 4)
- FTL (ferritin light chain)
- FTH1 (ferritin heavy chain 1)
- EEF1A1 (eukaryotic translation elongation factor 1 alpha 1)
- CEBPB (CCAAT enhancer binding protein beta)
- MTHFD2 (methylenetetrahydrofolate dehydrogenase (NADP+ dependent) 2, methenyltetrahydrofolate cyclohydrolase)
- VGF (VGF nerve growth factor inducible)
- KLHDC7B (kelch domain containing 7B)
- AVPI1 (arginine vasopressin induced 1)
- ATF4 (activating transcription factor 4)
- RACK1 (receptor for activated C kinase 1)
- SLC1A5 (solute carrier family 1 member 5)
- PFDN2 (prefoldin subunit 2)

Decreased expression (16):
- JPT1 (Jupiter microtubule associated homolog 1)
- TUBB4B (tubulin beta 4B class IVb)
- TUBB (tubulin beta class I)
- TPI1 (triosephosphate isomerase 1)
- RAB40C (RAB40C, member RAS oncogene family)
- CALR (calreticulin)
- DHRS2 (dehydrogenase/reductase 2)
- REXO2 (RNA exonuclease 2)
- RRM2 (ribonucleotide reductase regulatory subunit M2)
- HSPB1 (heat shock protein family B (small) member 1)
- UBE2C (ubiquitin conjugating enzyme E2 C)
- EDN2 (endothelin 2)
- RPL39 (ribosomal protein L39)
- BIRC5 (baculoviral IAP repeat containing 5)
- MGAT5B (alpha-1,6-mannosylglycoprotein 6-beta-N-acetylglucosaminyltransferase B)
- DYSF (dysferlin)

Link: https://pubchem.ncbi.nlm.nih.gov/compound/25258268
